Gene list: LSM1
Organism: Homo sapiens
Source: Harmonizome dataset CM4AI KOLF21J CRISPRi Gene Perturbation Atlas
Set type: gene perturbation
Association: gene-gene perturbation associations by differential expression of gene A following perturbation of gene B
Measurement: gene expression by RNA-seq
LSM1, U6 small nuclear RNA associated. This gene encodes a member of the LSm family of RNA-binding proteins. LSm proteins form stable heteromers that bind specifically to the 3'-terminal oligo(U) tract of U6 snRNA and may play a role in pre-mRNA splicing by mediating U4/U6 snRNP formation. Increased expression of this gene may play a role in cellular transformation and the progression of several malignancies including lung cancer, mesothelioma and breast cancer. Alternatively spliced transcript variants have been observed for this gene, and a pseudogene of this gene is located on the short arm of chromosome 9. [provided by RefSeq, Nov 2011] (NCBI Entrez Gene Database, 27257)

Increased expression (246):
MBOAT4, SYNGR4, TRPC7, SIM1, KIF19, VTCN1, C1orf116, SCGN, TNFSF10, FAM90A1, MLC1, S100G, DHH, KCNH4, EMP1, FAM167A, LONRF3, KLHL6, MDFIC2, SP100, ITGB7, PFN4, SIX6, LHFPL7, SOX7,
TMX3, SIX3, FAM187B, SRSF2, SLC5A1, BTC, SLC6A19, PLIN1, SLC26A9, SOX1, AKT1S1, CHRNG, OR14A2, UGT1A6, CRH, PTGS2, PLK5, TMEM89, NPIPA8, AIRE, NRXN1, ACY3, SPTSSB, KHDC3L, TMEM72,
F7, RAX, TMEM151A, SIRPB1, GJA10, CCL5, ASB12, SWI5, GPR21, GADL1, PMCH, DRC5, PNLIPRP1, KRT86, KRT80, TAF9B, SLC2A2, SLC7A13, LMNTD1, PAPOLB, TSPAN1, SPATA22, ROPN1B, YIPF7, PNMA6F,
DEFB109B, AFG2A, H3C13, GREP1, DUSP29, SPATA46, ANGPTL8, CCDC9B, SFTPA2, GPR37L1, IMPG1, SELL, PRB4, MTNR1B, ACTL10, IZUMO4, CYP26C1, MCEMP1, P2RY2, CDK5RAP3, NRN1, PLVAP, GGT6, SPMAP2L, UGT2B4,
LTF, ATF7IP, C7orf57, CCR3, KCNT1, C1QL2, PGC, SCRT1, IL31RA, ZNF587, GLYATL3, VCAM1, GLT6D1, UQCR10, RNASE13, HAVCR1, TRADD, SYTL4, SLC11A1, CD59, APOC2, MAB21L2, WNT7B, MUC13, SMIM23,
FGF17, HAMP, MCIDAS, DYTN, SMIM22, ZNF541, GP1BB, DQX1, NUTM2D, FATE1, SCN3A, LST1, DCSTAMP, C11orf91, ZDHHC21, PPP1R14C, CER1, RBP4, KCNA2, GBX2, FKBP1C, SPDEF, CCDC70, EOMES, SLC17A3,
PODN, GOLGA8R, CTRB2, LRRC24, NLRP14, MAGEA12, TAGAP, KRTAP13-4, ALDH3A1, SLC4A1, TCN1, ITGAM, JAM2, CACNG3, SIGLEC15, GSTA3, PHKB, MAGED4B, AOC1, MAK16, GFM1, MMP19, CENPL, TMEM138, CLTA,
TCEAL2, CEP44, DHPS, ZNF33A, GNG10, DBNDD1, HPCAL1, BBX, PPFIA4, PYGO1, COX6A2, MAN2A1, OTUD4, CCDC106, CD8B, NSG2, C1orf87, ADAMTSL3, AASDHPPT, KGD4, SPINT2, GRM3, KCNIP4, LDHB, TPRKB,
NAA30, TOMM6, LIAS, TACC3, TRAM1, SLC22A5, SNUPN, ANKHD1, DUS1L, DDX54, GPS2, ARMC1, CYP46A1, CRYZL2P-SEC16B, DPH3, CACUL1, ADH4, ZNF669, GTF2IRD1, APH1A, MIDN, NBPF19, CCDC80, VPS37D, FAM3C,
SMIM30, ZCCHC14, XNDC1N, RPRM, CHM, MCU, ATXN7, WDR19, PANX1, GPR158, OXLD1, RIPK1, MRPL13, VASP, USP38, RPL7A, ANXA5, CCNT1, ARL6IP6, SPRY4, AHCY

Decreased expression (99):
- HSPA12B (heat shock protein family A (Hsp70) member 12B)
- TRAFD1 (TRAF-type zinc finger domain containing 1)
- NTN5 (netrin 5)
- ICAM4 (intercellular adhesion molecule 4 (Landsteiner-Wiener blood group))
- SLC16A6 (solute carrier family 16 member 6)
- CD86 (CD86 molecule)
- ACSM4 (acyl-CoA synthetase medium chain family member 4)
- BOLL (boule RNA binding protein)
- ZMYND15 (zinc finger MYND-type containing 15)
- CCSER1 (coiled-coil serine rich protein 1)
- NME5 (NME/NM23 family member 5)
- GAL3ST2 (galactose-3-O-sulfotransferase 2)
- ARSD (arylsulfatase D)
- TNS4 (tensin 4)
- ALOX15B (arachidonate 15-lipoxygenase type B)
- SLC22A9 (solute carrier family 22 member 9)
- C8orf74 (chromosome 8 open reading frame 74)
- SMS (spermine synthase)
- TMEM45B (transmembrane protein 45B)
- REEP1 (receptor accessory protein 1)
- PRAP1 (proline rich acidic protein 1)
- GHR (growth hormone receptor)
- DLX4 (distal-less homeobox 4)
- ZNF469 (zinc finger protein 469)
- LSM1 (LSM1 homolog, mRNA degradation associated)
- GOLGA6L7 (golgin A6 family like 7)
- ANKRD55 (ankyrin repeat domain 55)
- ANKRD53 (ankyrin repeat domain 53)
- TMEM132D (transmembrane protein 132D)
- GPR68 (G protein-coupled receptor 68)
- MYH7B (myosin heavy chain 7B)
- CFAP119 (cilia and flagella associated protein 119)
- SERPINB8 (serpin family B member 8)
- RNF227 (ring finger protein 227)
- LRRK2 (leucine rich repeat kinase 2)
- ALOXE3 (arachidonate epidermal lipoxygenase 3)
- WFDC8 (WAP four-disulfide core domain 8)
- SHC4 (SHC adaptor protein 4)
- AKR1C2 (aldo-keto reductase family 1 member C2)
- ACOT1 (acyl-CoA thioesterase 1)
- HSPB2 (heat shock protein family B (small) member 2)
- LAIR1 (leukocyte associated immunoglobulin like receptor 1)
- KLHL35 (kelch like family member 35)
- ORMDL3 (ORMDL sphingolipid biosynthesis regulator 3)
- MCM8 (minichromosome maintenance 8 homologous recombination repair factor)
- LTBR (lymphotoxin beta receptor)
- ENPP3 (ectonucleotide pyrophosphatase/phosphodiesterase 3)
- RASL10B (RAS like family 10 member B)
- NFAT5 (nuclear factor of activated T cells 5)
- LRRFIP1 (LRR binding FLII interacting protein 1)
- ITGA4 (integrin subunit alpha 4)
- ABCA5 (ATP binding cassette subfamily A member 5)
- PLCH1 (phospholipase C eta 1)
- ATG4B (autophagy related 4B cysteine peptidase)
- ANK1 (ankyrin 1)
- CDKL1 (cyclin dependent kinase like 1)
- TEN1 (TEN1 subunit of CST complex)
- XPO5 (exportin 5)
- PCDHGB6 (protocadherin gamma subfamily B, 6)
- ARHGAP5 (Rho GTPase activating protein 5)
- CERS4 (ceramide synthase 4)
- ANKAR (ankyrin and armadillo repeat containing)
- TYRO3 (TYRO3 protein tyrosine kinase)
- RAD51D (RAD51 paralog D)
- SACK1G (scaffolding CK1 anchoring protein G)
- ZDHHC11 (zDHHC palmitoyltransferase 11)
- CSRNP1 (cysteine and serine rich nuclear protein 1)
- GGTA1 (glycoprotein alpha-galactosyltransferase 1 (inactive))
- ITGB1BP2 (integrin subunit beta 1 binding protein 2)
- BHLHA15 (basic helix-loop-helix family member a15)
- PANK1 (pantothenate kinase 1)
- C22orf15 (chromosome 22 open reading frame 15)
- PPP1CC (protein phosphatase 1 catalytic subunit gamma)
- MSN (moesin)
- FZD2 (frizzled class receptor 2)
- RXFP1 (relaxin family peptide receptor 1)
- LEFTY1 (left-right determination factor 1)
- MFSD6L (major facilitator superfamily domain containing 6 like)
- FGF22 (fibroblast growth factor 22)
- ZNF547 (zinc finger protein 547)
- PINK1 (PTEN induced kinase 1)
- EED (embryonic ectoderm development)
- XPO6 (exportin 6)
- FOXD3 (forkhead box D3)
- SNCB (synuclein beta)
- TBL2 (transducin beta like 2)
- IGSF9 (immunoglobulin superfamily member 9)
- RFFL (ring finger and FYVE like domain containing E3 ubiquitin protein ligase)
- DEF6 (DEF6 guanine nucleotide exchange factor)
- YTHDC2 (YTH N6-methyladenosine RNA binding protein C2)
- RARS1 (arginyl-tRNA synthetase 1)
- HDAC8 (histone deacetylase 8)
- FUT4 (fucosyltransferase 4)
- WDR53 (WD repeat domain 53)
- FERRY3 (FERRY endosomal RAB5 effector complex subunit 3)
- ANKIB1 (ankyrin repeat and IBR domain containing 1)
- GPR37 (G protein-coupled receptor 37)
- XKR9 (XK related 9)
- ONECUT1 (one cut homeobox 1)
